Gene set: HRG-SKBR3
Species: Homo sapiens
Database: Enrichr library LINCS L1000 Ligand Perturbations
Set type: genes differentially expressed after treatment with a ligand
Resource: https://clue.io/

Up-regulated or higher (157):
AHNAK2, AKAP12, AMIGO2, AREG, ATF3, BAG3, BHLHE40, BMP2, BTG2, BTG3, CAB39, CCL2, CCL20, CCN1, CCN2, CCND2, CD69, CD83, CEMIP2, CORO1C, CSRP2, CXCL14, CXCL8, DDX3Y, DKK1,
DLX2, DNAJB1, DUSP1, DUSP2, DUSP4, DUSP5, EDN1, EGR1, EGR2, EGR3, EIF1AY, EMP1, EPHA2, EREG, ERO1A, ETS2, EZR, F3, FBN2, FERMT2, FHL2, FOS, FOSB, FOSL1, GABPB1,
GADD45B, GBP1, GEM, GLRX, GPRC5A, HBEGF, HMGCR, HMGCS1, ID1, ID3, IER2, IER3, IER5, IFRD1, IGFBP3, INHBA, INSIG1, ISG20, JAG1, JUN, JUNB, KDM5D, KLF10, KLF2, KLF4,
KLF6, KRT16, KRT17, KRT6B, KYNU, LAMB3, LAMC2, LDLR, LIF, LTB, MAFF, MAP1B, MAPK6, MCL1, MIR22HG, MSMO1, NR4A1, NR4A2, NR4A3, NUP58, NXT1, ODC1, OSBPL3, PCDH9, PDE4D,
PER1, PHLDA1, PHLDA2, PLAU, PLAUR, PLK3, PMEPA1, POSTN, PPP1R15A, PPP2R2A, PTHLH, RGCC, RGS1, RHOB, RND3, RNF167, S100A2, S100P, SATB2, SDC4, SERPINB5, SERPINE1, SFN, SIK1, SLC20A1,
SLC25A15, SLC7A11, SMAD3, SPHK1, STC1, STK17A, STX1A, TCIM, THBD, TICAM1, TIGAR, TIPARP, TM4SF1, TNFAIP3, TNFRSF10B, TNFRSF12A, TPM4, TRIB1, TSC22D2, TUBA4A, TUBB2A, TUBB6, TUFT1, UBE2E3, UCHL3,
UGDH, UPP1, VEGFA, VIM, YRDC, ZC3H12A, ZFP36

Down-regulated or lower (160):
ACAA1, ACSL1, ACSM3, ADD3, ALAD, ALDH2, ALDH3B2, APOD, ARL6IP5, ARMCX2, ASRGL1, ATP2A3, ATP2B4, AUH, B3GNT1, BCL11A, BCL6, BHLHE41, BPTF, BRD8, C14orf132, C6orf62, CARMIL1, CD14, CD93,
CDKN2C, CEP15, CEP57, CEP68, COL4A5, CPD, CX3CR1, CYP4B1, DAPK1, DCAF7, DEPP1, DEPTOR, DLK1, DNAJB6, DPP4, DPYSL3, DROSHA, EHF, EIF4B, EIF5A, EMP2, EMX2, ENPP2, ERBB3, FCN1,
FOXN3, FRAT2, GABRP, GALNT12, GAS1, GCA, GLUL, GPM6B, GRB7, GREB1, GRN, GYG2, HERPUD1, HLF, HNMT, HOXA5, HOXC6, IDH1, KAZN, KCNJ2, KCTD12, KLHL24, KRT13, KRT4, LAMA4,
LAMB1, LCN2, LRIG1, LY6E, LYZ, MAOA, MARCKS, MDK, MEIS1, MEIS2, MTUS1, MUC16, MYH10, MYRF, NDRG2, NFATC3, NHERF1, NIBAN1, NID2, NLRP2, NR2F2, NUPR1, OLFML3, OXA1L, PAPSS2,
PBX1, PCMTD2, PDCD4, PEG10, PEG3, PEX11A, PLAAT4, PPL, PRKAR2B, PRKCD, PRODH, PROM1, PTP4A3, PUDP, RAD21, RAPGEF5, RBM47, RECK, RGS5, RNASE1, RNASE4, S100A8, SCG2, SCGB1A1, SCGB1D2,
SCGB2A1, SCNN1A, SELENOP, SEPHS2, SEZ6L2, SFRP1, SIDT2, SLC15A2, SLC5A6, SMC1A, TARP, TF, TFAP2C, TGFB3, TMPO, TMT1A, TNFSF10, TPD52L1, TRIL, TRIM24, TRPM4, TSC22D3, TST, TTC39A, TWF1,
UBQLN2, VGLL1, VTCN1, WFDC2, WFS1, XBP1, YWHAE, ZNF423, ZNF467, ZNF652
